# RNF185 KD human GSE47685 sample 1780

Organism: Homo sapiens
Source: Enrichr library Gene Perturbations from GEO
Set type: genes differentially expressed after knockdown, knockout, mutation or overexpression of the named gene
Resource: http://www.ncbi.nlm.nih.gov/geo/

Up-regulated or higher (285):
AATF, ABCG2, ABL2, ACOT9, ACTB, ACTG1, ACTN4, ALDOA, AMIGO2, AMOTL2, ANLN, ANXA2, ANXA2P2, ANXA3, ANXA5, ARHGEF18, ARL14, ARL6IP1, ASAP2, ASNS, ASPH, ATF3, ATP5MK, ATP6V1E1, AVPI1,
BASP1, BCAR3, BIK, BIRC2, BIRC3, BTBD10, BZW2, C14orf119, C19orf33, C1orf116, C1QBP, CA2, CALB1, CALM2, CAP1, CAPN2, CAPRIN2, CCL20, CCN1, CCNA1, CCT3, CCT6A, CCT7, CCT8, CD24,
CD44, CD59, CDC123, CDC20, CDIPT, CDK7, CFL1, CHMP2B, CIB1, CITED2, CLDN1, CLIC1, CLPTM1L, COTL1, CS, CTSA, DAP3, DCAF6, DCBLD2, DDIT4, DDX47, DHX15, DNTTIP2, DUSP5, EBNA1BP2,
EEF2, EGFR, EIF2A, EIF3CL, EIF3D, EIF3E, EIF3H, EIF3I, ELK3, ELOVL1, EPHA2, EPS8, F3, FAM32A, FAM53C, FLNA, FLNB, FOSL1, FRMD6, FTL, GADD45A, GADD45B, GAPDH, GPI, GPRC5A,
GPX1, GTF2B, H2AC18, H2AC6, H2BC12, H2BC21, HERPUD1, HIF1A, HINT1, HMGN3, HPCAL1, HSP90AB1, HSP90B1, HSPA5, HSPA8, HSPH1, ID3, IER2, IER3, IER5, IFITM2, IFITM3, IGFBP6, IL18, IL1R2,
IL32, IL6R, IRAK1, ISG15, JPT1, JTB, JUNB, KHDC4, KLHL21, KRT18, LAMB3, LASP1, LDHA, LGALS1, LGALS3BP, LIF, LIMA1, LRRC59, LSM7, MAK16, MAL2, MAP1LC3B, MARS1, MDH2, MET,
MICAL2, MIR22HG, MRPL3, MRPL33, MRPL47, MRPS24, MT-ND2, MT1H, MT1HL1, MT1X, MT2A, MTHFD2, MYL12B, MYO1B, NABP1, NAF1, NARS1, NCEH1, NDRG1, NDUFS5, NFKBIA, NHP2, NID2, NME1-NME2, NOB1,
NOP10, NOP58, NOSIP, NSA2, NTN4, NUAK2, ODC1, P4HB, PDCD6IP, PDIA6, PDP1, PFKP, PFN1, PGK1, PHB2, PHLDA1, PKM, PMAIP1, PNP, POLR2L, PPIB, PPIF, PPP1R15A, PRDX4, PRDX6,
PRELID1, PRPF38A, PRPF8, PRR13, PSAT1, PSMA1, PSMA6, PSMB1, PSMB2, PSMB3, PSMB6, PSMB7, PSMC2, PSMD14, PSMD2, PSME2, PTTG1IP, PUF60, RAP1B, RBCK1, RFK, RHOD, RHPN2, RPL14, RPL22L1,
RPL24, RPL27, RPL36AL, RPL6, RPSA, RTRAF, RUMY4, S100A10, S100A11, S100A16, SACM1L, SEMA3C, SESN2, SFN, SHC1, SLC3A2, SLC7A5, SLCO1B3, SLIRP, SLPI, SMIM15, SNAPC1, SNHG8, SNRPD3, SNU13,
SPINT2, SPP1, SRP19, SSR2, SSR4, STC2, STIP1, TALDO1, TARS1, TBCA, TMEM138, TMEM158, TMSB10, TNFRSF1A, TPM4, TRIM16, TSC22D1, TSPO, TUBA1B, TUBA1C, TUBA4A, TUBB4B, TUFT1, TXN, TXNRD1,
UBE2S, UCA1, UGCG, VCL, WDR3, YBX1, YOD1, YRDC, ZRANB2, ZYX

Down-regulated or lower (315):
AARS1, ACADM, ADK, ADM, AHCY, AKR1B1, ALDH3A1, ANP32E, ANXA1, AOPEP, APOBEC3B, ARF4, ARFGEF1, ATAD2, ATP13A1, ATP5F1E, ATP5PD, BAG1, BAMBI, BDNF, BIRC5, BRIX1, BTG3, C11orf58, C12orf57,
C9orf40, CAV1, CAV2, CBX6, CCDC68, CCNI, CDC25B, CDK4, CDKN2AIP, CDT1, CEP72, CHAMP1, CISD1, CKLF, CKS1B, CLTA, CMC2, CNBP, COPRS, COPS5, COPZ1, COQ9, CREG1, CRNDE, CSNK2B,
CTNNAL1, CYSTM1, DAD1, DARS1, DDIT3, DDX39A, DEK, DENND5A, DHFR, DHRS3, DIMT1, DLEU2, DNMT1, DONSON, DUT, DYNLL1, E2F8, EEF1B2, EID1, EIF1AX, EIF3A, ELOC, ENOPH1, ENSA, EPB41L4A-AS1,
EPCAM, ERLIN1, ERRFI1, ETFA, EXO1, EXOSC8, EZH2, FBL, FEN1, FIS1, FLOT1, FZD5, GABARAP, GAS5, GDF15, GGCT, GINS1, GNG5, GNPDA1, GON7, GORAB, GOT1, GPAT3, GPX4, GTF2H2,
GTF2H2C, GTF2IRD1, H1-0, H3-3B, H3P6, HACD3, HDDC2, HDGF, HEXB, HLTF, HMGB1, HMGB2, HMGN1, HMGN2, HNRNPA1, HNRNPA1L2, HNRNPH1, HNRNPH3, HNRNPK, HOXA3, HOXA5, ID1, ID2, IFI30, IFRD1,
IGFBP3, IRS2, ISCU, ITGAV, ITGB3BP, JUND, KCTD3, KIF5B, KLF5, KPNA2, KTN1, LAPTM4A, LAPTM4B, LGALS3, LOC150776, MAD2L1, MALAT1, MCCC1, MCM7, MGAT4B, MIR4435-2HG, MRPL14, MRPL36, MRPL42, MRPS6,
MT-CO1, MT-CO2, MT-CO3, MT-ND3, MYBL2, MYC, NAA50, NAP1L1, NBPF14, NBPF15, NBPF9, NCAPG, NCOA4, NDC80, NDUFB11, NDUFB4, NDUFB5, NDUFB9, NDUFS2, NDUFS6, NDUFV2, NEAT1, NEK7, NIP7, NORAD,
NR1D2, NR3C1, NRIP1, NUDC, NUPR1, NUSAP1, PACSIN2, PAIP1, PAIP2, PBK, PCBP1, PEBP1, PEG10, PGRMC1, PILRB, PKD1P1, PLAC8, PLS3, PPA1, PPL, PRIM1, PRMT3, PRSS23, PSMA4, PSMC5,
PSMC6, PTMA, PXDC1, RAB32, RAD21, RAD51AP1, RBBP7, RBBP8, RBMS1, RCC2, RFC2, RFC4, RNASEH2A, RP9, RPA3, RPL11, RPL13A, RPL21, RPL26, RPL28, RPL35, RPL35A, RPL36, RPL36A, RPL9,
RPLP0P6, RPLP2, RPS11, RPS12, RPS13, RPS14P3, RPS17, RPS29, RPS4X, RPS8, RPS9, RRM1, RRM2, SARNP, SBDS, SDHA, SDHAP1, SELENOF, SEPTIN2, SERF1A, SERF2, SET, SHISA2, SIRT1, SLBP,
SLC25A6, SLC35F2, SLK, SMIM19, SNHG1, SNHG12, SNHG15, SNHG17, SNHG19, SNHG32, SNHG6, SNRPF, SOX4, SRI, SRSF2, STIL, STRAP, SUGT1, SUMO2, TAF1D, TBC1D3H, TFPI2, THAP9-AS1, THOC1, THOP1,
TIMMDC1, TK1, TKT, TMEM106C, TMEM14C, TMEM167A, TMEM263, TOMM20, TOMM6, TRA2B, TRIB3, TRIM44, TRMT11, TRMT5, TYMS, UAP1L1, UBA2, UBE2A, UBE2E2, UBE2E3, UFC1, UHRF1, UHRF2, UPP1, UQCRB,
UQCRC1, USP1, UXT, VDAC1, YAP1, YTHDF2, YWHAZ, ZBTB8A, ZFAS1, ZFP91, ZIC2, ZNF146, ZNF217, ZNF664, ZNG1A

Study: GSE47685
